Gene set: HMOX1
Organism: Homo sapiens
Source: Harmonizome dataset LINCS L1000 CMAP CRISPR Knockout Consensus Signatures
Set type: gene perturbation
Association: gene-gene associations by differential expression of gene A following perturbation of gene B
Measurement: gene expression by L1000 assay
heme oxygenase 1. Heme oxygenase, an essential enzyme in heme catabolism, cleaves heme to form biliverdin, which is subsequently converted to bilirubin by biliverdin reductase, and carbon monoxide, a putative neurotransmitter. Heme oxygenase activity is induced by its substrate heme and by various nonheme substances. Heme oxygenase occurs as 2 isozymes, an inducible heme oxygenase-1 and a constitutive heme oxygenase-2. HMOX1 and HMOX2 belong to the heme oxygenase family. [provided by RefSeq, Jul 2008] (NCBI Entrez Gene Database, 3162)
Link: https://ncbi.nlm.nih.gov/gene/3162

Increased expression (250):
MAP7 DPYSL3 SORL1 ID1 GAPDH CEP57 CCNB1 EPB41L4B THBS4 TMSB15A LGALS1 LTF PROM1 TGFBI FHL1 HMGN4 NME4 SRC THYN1 CD52 TRIM2 GNAS COL6A3 ACD DES
CLDN3 CRYBG1 SSBP2 KIF20A SRPX DHRS3 RPS4Y1 C7 PRKCA SIRT3 ITM2A PPARG OLFM4 SLC5A6 NELL2 TUBA1A ELN SLC25A46 CRYM SOX11 NAE1 PDLIM3 TFRC THAP11 KIF14
ACTG2 FGFR3 BEX3 FCGBP RGS10 AGL CEP68 SNRPB DPT GPR183 POLR2D FAM169A TYRP1 CDKN1B CHAC1 CHKB TMEM38B PTCH1 SPA17 PPP1CB H2AX ATP1A2 NEK2 H1-10 HMG20B
OXCT1 ABHD11 BCLAF1 BCL11B ESD HACD1 HMMR PALLD NUCB1 CUX2 ADORA2B DLK1 PRMT1 LTB KIF23 CDH1 PTOV1 EIF4E SKP2 FNBP1 KPNA3 MSMO1 KLHL23 ZNF274 DLGAP5
COL1A2 ANKRD49 GATA2 FLNA NKX2-2 GINS2 LEPR CDH3 CEACAM5 GOLM1 PFN1 TRAPPC13 PHYH FILIP1L MOCS2 DEGS1 FXYD5 HMGB2 ROCK2 DERA CNN1 STK10 CHD1 NXN TGFB1
S100A10 GPM6A CKAP2 AUTS2 PAK4 HIP1 INSIG1 NUDT11 HYOU1 LGR5 NEBL REEP1 MBNL1 OTULINL RPIA ESRP2 SHCBP1 HNRNPH3 TRIM28 NIP7 UBE2S NKX3-1 NFATC3 MLF1 TAGLN2
FXYD6 ABHD2 LGALS3BP SC5D NR1D2 ABHD10 SEPTIN9 NSL1 NUSAP1 BAX PKIA PPP1R13B THAP12 COL6A1 DHCR7 BIRC5 IDI1 LMO3 PFKL PCCA WLS GNAL ANXA3 CBFB H2AZ2
ZFP36L2 BAMBI LYZ PSMB1 ZNF204P SETMAR TRAPPC4 SORBS3 FAM171A1 LCK POLR2L LBR PPP1R2 PGAP1 NOX1 TSPAN4 ZBTB18 ATP2C2 ECT2 PRELID3B ZNF468 G3BP2 HMGCS1 ACOX2 CIAO2B
FERMT1 GSTM2 ANP32B MSMB PACSIN3 BRINP3 IL7R DCK WWC2 NANS C9orf40 NOSIP LY6H ALDH5A1 SNRPA GDPD5 CDC25C CENPF TTC19 PAK2 ACTC1 ADRA2A SRSF6 SALL2 FBXO11
HMGA1 PAMR1 INPP5A FA2H PSMD7 REG3A ELOVL4 SH3BGRL3 GPA33 NKX2-1 SVIL CCNB2 RAB11FIP2 FBLN5 PBX1 NEDD9 CXADR SCGB1D2 CMC2 SCN3A SNRPG SCGB2A1 ZDHHC7 SHTN1 FABP1

Decreased expression (249):
HMOX1, CASP2, MT1E, CXCR4, MT1X, SERPINB2, CLU, MT1G, SLPI, DNAJA3, IFI27, HSPA2, ADAM10, MT1H, CXCL10, GBP2, KRT17, GLUL, MAFB, TNFAIP6, IL1RN, FXYD3, AKR1B10, VCAM1, TCN1,
CHI3L1, PI3, S100A9, MT1F, CRYAB, SOD2, NEAT1, AKAP12, CXCL11, KRT6A, KRT14, CA2, PLTP, IDO1, BST2, CXCL14, RNASE2, RARRES1, SFN, CA12, CCDC92, CCL4, AZU1, AIM2, PIEZO2,
F13A1, MT1HL1, CSTA, NRCAM, ADM, CYBB, KAZN, IFI44L, KRT23, ZEB2, IFI6, CCN3, KRT6B, ALOX5, S100A8, SERPINB9, CD163, DEFB1, FCGR3B, TMEM45A, GATM, FCGR2A, SLC30A1, CLEC2B, HAL,
NPY1R, CSF3R, ABHD4, TMEM164, SLC7A8, DEPP1, PNMA2, CXCL8, KRT16, TMEM140, ADIRF, GBP1, YBX3, KLK10, HOMER3, CCL20, MAST4, LYST, SERPINB5, SNAI2, GLA, CD55, TNFAIP2, NEFM, TBX2,
CALCA, JUP, PFKFB3, GJA1, VAV3, NAMPT, KLHL9, TNFSF4, NOTCH2NLA, TGM1, AKR1C3, MFSD1, KLHL21, CTSA, S100A2, ADAMTS5, MX2, GAB2, BCL2L2, DUSP5, SPRR2B, SLC2A5, ASPH, HSPA6, MT2A,
BTG1, FGFR1, PDGFD, MNDA, TLR2, RND3, PDZK1IP1, SCPEP1, EHD3, AKR1C1, TENT5A, LIMK2, DNAJB2, THBD, PLXND1, RRAGD, COMT, ELANE, GULP1, PLSCR4, PLXNC1, SLC16A1, SIRPA, BTK, TBXA2R,
MAGEA3, APOL1, SERPINB4, CFD, GRB10, AHNAK, GPR137B, LMO2, IGF1R, CD93, MT1M, PLAT, C1QB, CLTB, EBLN2, PLS3, MUC1, MFAP3L, OGT, STX3, GBE1, TFPI, GOLT1B, NFKBIA, SUSD6,
SERPINA1, ZBED2, PRTN3, OPN3, ZNF512B, CXCL5, FOSL2, GZMA, HPSE, CNN3, SLC7A1, AKR1B1, WT1, HOXC6, PITX3, CSNK1E, IRAG2, IGFBP5, SLC24A3, CSRP3, RALB, SERPING1, MAFG, TUBB6, BCL2L13,
GCLM, BCL2A1, FPR1, EIF5, IKZF1, SLC31A2, MS4A4A, MDM2, C1orf54, KHDRBS3, TRAM1, CXCL2, TSPO, TMPRSS4, APOBEC3G, IRS2, SLC7A7, EGR3, EXOSC4, SPOCK1, LOX, TM2D1, HSPA1A, TCIM, PLEK,
ENPEP, ITGB3, CRISP3, KLK7, NUPR1, ATP6V1C1, TGM3, CXCL9, PPP1R3C, DSG3, PRDX4, ENTPD1, ALDH3B2, CADM1, FADS3, LIF, STC2, HOXB2, PPL, SIK1, FGF1, RRAGC, XAF1, SLC2A6
